Organism: Homo sapiens
Source: Enrichr library RNAseq Automatic GEO Signatures Human
Set type: genes differentially expressed between conditions of a GEO RNA-seq study

Up-regulated or higher (250):
INPPL1, UNC50, TBX21, CD72, RNF115, ANK1, RP11-496H1.1, C17orf107, PSD3, LYPLA1, STAT5B, LTBP4, AKAP5, CTTN, JAML, CD2, CD226, TNFRSF9, PRKCA, TBC1D4, HECA, PCED1B, CDC42BPB, SPINT1, DSTYK,
ARFGAP3, PTGIS, DGKI, SLC48A1, NCOA2, UBE2F, CARMIL3, PPP1R2, THBS4, FOXN2, ERLEC1, SLA, RHOB, PIP5K1B, CD27, RDH10, GTF2IP4, IER3, CCDC6, HABP4, PDCD1, ABCB6, MAST4, CD55, SDC4,
MPP1, RNF145, SECTM1, NUDT16, F5, TSPAN13, ZNF496, CILK1, FMC1, ATP2B1, SIAH2, HDIP1, LPCAT1, RAMP1, BMI1, LIN7B, TNIP3, SUPT3H, NRP2, LAG3, LYST, DYNLT3, PITPNM2, RP11-437B10.1, SPAG9,
KLF9, TGIF1, CD3E, FRMD6, LBH, SAMSN1, MERTK, NUDT4, FAM114A1, HPS4, NUDT7, GCNT1, ATP8A1, POU2AF1, HMGCS1, SCPEP1, SLC2A8, IGF2R, CRIM1, MAPRE2, GALNT2, GFOD1, RORC, IL3, CTBS,
SDCBP, KIAA0930, EPOR, RANBP9, KLHL11, PPFIA3, MEF2A, NCS1, SNHG32, IL21, PRRX2, VSTM4, SLC2A6, PLEKHG4, MYH10, CCL3, VEZT, FAM174B, RHBDD2, ZNF79, SND1, CBLB, FASLG, CTHRC1, PBX2,
MTURN, HERPUD1, HDAC6, CAMK2D, PRSS23, FYN, CCL4, REEP2, HRH2, ERBB2, SEPTIN11, MTX3, CEP170B, ELMO1, PELI1, SFMBT2, FBXW11, LMO4, CLDN23, CDC14B, MAP3K10, IL4I1, RNF19A, NDFIP1, CD7,
GLUD1, REPS1, TNFAIP8, SGPP2, RAB27A, CAMSAP2, HAVCR2, ZNF768, AC125232.1, UBTD1, SFXN2, SGMS2, GOLGA5, FOXP4, JARID2, ELAPOR1, UEVLD, JMY, JADE3, TESK1, COQ2, MAP3K8, GRAMD4, FXR2, SNX9,
SHC4, NIPAL1, BLTP3B, PPP2R5B, LRRC8B, CERT1, OTUD7B, GPR171, MBOAT7, SELENOS, SRGN, DNAJC4, INA, RP5-862P8.2, LRSAM1, MYO1D, VPS37A, SLC9A7, LRRFIP2, TMCC2, SMOX, TMEM170B, FBXO32, PITPNM1, PGM2L1,
FUT8, PANX2, EMP1, HSDL1, MICAL2, LRBA, SLA2, TP53INP1, EDEM1, GSDME, RP11-295K3.1, AMIGO2, NCKAP1, TNFSF9, KIF21A, FMOD, ABRAXAS1, PPARG, FTH1P22, SLC16A14, MXRA8, VSIG10, PIR, DNAJB6, SUSD6,
STON1, SOCS6, SPAG1, MTSS1, TNS3, HECW2, GNPTAB, CLDND2, CTSD, HIVEP1, CD109, GBP2, VMA22, TUT7, CYS1, ZBED2, G6PC3, HMOX1, WSB2, COL5A3, IL1RAP, DLG3, ADAP1, MIF4GD, CAB39L

Down-regulated or lower (250):
ABCB1 ACKR3 ACSL5 ACTG1 ADNP2 AGAP2 AGTRAP AP5S1 APOL1 APOL2 APOL3 APOL6 AQP3 ARHGAP18 ARHGAP45 ARL6IP6 ARPC2 ATG3 BCL2L14 BIN3 BTN3A3 BUD13 C2CD5 C3AR1 CAP1
CARD16 CARD17P CARD6 CASP1 CASP4 CASP7 CCND2 CCR2 CCRL2 CD48 CD53 CEACAM1 CFL1 CISH COPS9 CORO1A CYB561D2 DCLRE1B DDX39A DDX60 DEDD2 DGKZ DNAJC17 DNAJC9 DOK2
DTX3L DUSP10 DUSP6 DYNC2I2 E2F2 EFHD2 EHD1 EML4 ENPEP ERVK3-1 ETS2 FAM167A FAR2 FBXL14 FBXO33 FBXO5 FRMD8 FURIN GADD45B GALNT4 GBP1 GBP4 GDPD5 GMNN GPR183
GPR35 GRAP2 GUK1 GZMA H1-2 H1-3 H1-4 H1-5 H2AC11 H2AC12 H2AC13 H2AC14 H2AC15 H2AC16 H2AC17 H2AC19 H2AC20 H2AC21 H2AC25 H2AC4 H2AC6 H2AC7 H2AC8 H2AX H2BC10
H2BC15 H2BC17 H2BC21 H2BC3 H2BC5 H2BC7 H2BC9 H3C10 H3C11 H3C14 H3C15 H3C2 H3C7 H3C8 H4C14 H4C3 HASPIN HBEGF HELLS HEMK1 HHLA2 HLA-F HMGN2 HYCC1 IDH2
IER2 IFI35 IFI44 IFIT2 IL10RA IL12RB1 IL16 INTS7 ITGA1 ITGAL ITGB7 ITPRIPL1 JADE2 KIFC1 KLF13 KNTC1 LASP1 LAT LFNG LGALS9 LIME1 LIMK2 LMNB1 LPAR2 LPXN
MAP3K5 MAPKBP1 MB21D2 MFNG MMRN1 MR1 MYO1F NCAPH2 NIBAN2 NLRC5 NR2C2AP NUDT15 OAS1 OAS2 OAS3 OLFM2 PARP14 PARP9 PIK3R5 PLAAT4 PLAC8 PLAUR PLCG1 PLEKHG3 PLK4
POC1B-GALNT4 POLE3 POMGNT2 PREX1 PRKACB PRP4K PSMB10 PSMB9 PSME2 PVRIG RASSF3 RBM3 RBM38 RGS14 RGS19 RHOU RNF34 RP1-34B20.21 RP11-294C11.5 RPS19BP1 RRM2 RSAD2 RTP4 S1PR4 SAMD3
SAMD9 SAMD9L SELENOW SGMS1 SH2D3A SLBP SLC9A9 SLCO4A1 SNX30 SP110 SP4 STK17A TAP1 TBC1D10C TBCB TCF19 TCIRG1 TES TMEM154 TMEM200A TMEM87A TOMM40L TRABD2A TRAF3IP3 TREML2
TRIM21 TRPM2 TSEN54 TTC31 TTC7A TUBA1B TUBA1C TXNIP UBE2L6 UPP1 USP1 USP15 USPL1 VAV1 VIM WDCP WDR82 XPO6 ZBTB2 ZC3HAV1 ZGRF1 ZNF180 ZNF33B ZNF589 ZWINT

Gene list: Pparγ Prevents Infectivity Boosting GSE128121 1
Study: GSE128121
